Gene set: Benzathine
Species: Homo sapiens
Database: Enrichr library LINCS L1000 Chem Pert Consensus Sigs
Set type: genes differentially expressed after treatment with a drug or compound
Resource: https://maayanlab.cloud/sigcom-lincs/#/Download

Up-regulated or higher (245):
ABCA8, ACAA2, ACBD3, ACKR3, ADAMTS5, ADM, AGR2, AIF1, ALG5, AMD1, AOC1, AQP1, AQP4, ARHGEF6, ARL4A, ARPC5L, ASPN, ATP6AP2, BMP2, C1QA, C1QB, C1S, CA2, CALB1, CALU,
CASP2, CCK, CCL13, CCL18, CCND2, CD163, CD52, CD81, CDC20, CDC42, CDH1, CDH13, CDK2AP1, CGA, CHEK2, CHGA, CHI3L1, CHMP4A, CLEC3B, CLIC2, COX7A1, CP, CTSC, CTSE, CXCL12,
CXCL9, CYBB, DCN, DENND5A, DNAJA3, DRAM1, EIF1AX, EIF2S3, EIF5A, ENPP2, EPCAM, ERGIC2, ESRP1, ETV1, F13A1, F3, FABP7, FAM107A, FAP, FBLN5, FBN1, FBN2, FCER1G, FEZ1, FHL1,
FOLR1, FOXG1, FSTL3, FTH1, FXYD6, GAL, GALNT3, GFAP, GHR, GJA1, GLB1, GLUL, GNA11, GNAS, GOLGA8A, GRHL2, GRIA2, GSTP1, HEPH, HOPX, HSD17B6, ID1, IFI30, IFITM1, IL17RB,
IL32, INSIG1, IPO7, IRF6, IRF8, IRS2, ISLR, ITGB4, KAT6B, KCNJ16, KCNK1, KCNQ1, KDSR, KLF10, KLF4, KLF5, KRAS, KRT7, LEFTY1, LGALS4, LGMN, LIPG, LMO3, LMO4, LSM5,
LST1, LTF, LUM, LXN, LY6H, MAFB, MAP7, METRN, MFAP5, MICAL2, MKNK2, MOXD1, MRC2, MRPL57, MRPS33, MS4A4A, MS4A6A, MSLN, MT1M, MXRA5, NDFIP1, NIPA2, NLRP2, NNMT, NPY,
NRN1, NUP58, OAZ2, PADI2, PAK1, PAK6, PBX1, PDE8B, PDIA3, PDK4, PER2, PHLDA1, PHYH, PIAS2, PLA2G10, PLPP1, PLPP3, PLSCR4, PLTP, PON2, PRDX2, PRSS21, PSMG1, PTGIS, PTP4A1,
PUDP, PYROXD1, QDPR, RAB5A, RAD23B, RAMP1, RBM34, RELB, RNF138, RNF167, RPS26, SAMD4A, SAP18, SCNN1B, SCRG1, SELENOP, SERPINB5, SERPING1, SFRP1, SFTPC, SFTPD, SIRT3, SLA, SLC16A1, SLC20A1,
SLC2A10, SLC2A3, SLC2A5, SLC6A14, SLCO2B1, SMAD2, SMC1A, SMPDL3A, SOX9, SPARCL1, SPINT2, SPON1, STXBP1, SUV39H1, SYNC, SYNGR3, TAF15, TAGLN, TCF4, TCIM, TFCP2L1, TFF1, TG, THBS2, TIMP3,
TMEM41B, TMEM9B, TMT1A, TNFAIP6, TRIM22, TSC22D2, TXNDC9, TXNL1, UBE2E1, UNG, UQCRH, VCAN, VPS4B, VSIG4, WDR7, WEE1, XPNPEP1, XYLT1, ZFP36L2, ZMYM2

Down-regulated or lower (246):
ABCC4, ACSL4, ACSM3, ADAM10, ADGRG6, AFF1, AGPAT5, AGTPBP1, AHR, AKAP12, AKR1B1, AKR1B10, ALB, ALCAM, ALDH3A1, ALDH3B2, ALMS1, AMOTL2, APMAP, APOBEC3A, ARHGAP29, ARHGAP32, ARHGEF18, AZGP1, BACH2,
BNC2, BTG1, CALML3, CAPN2, CASP4, CAV1, CAV2, CCL20, CD9, CD96, CDC42EP3, CDHR1, CDKN2C, CEMIP, CEMIP2, CLGN, CNPY3, COBLL1, COL4A5, CRABP2, CRIM1, CRISP3, CRNN, CST6, CSTA,
CXCL1, CXCL5, CYFIP2, CYP1A1, DCT, DDX3Y, DHRS2, DKK1, DLD, DLK1, DOCK4, DPEP1, E2F2, EDRF1, EGR1, EIF1AY, EIF6, EMP2, EMX2, EPHB2, F2RL1, FABP6, FAM171A1, FGB, FGG,
FLRT2, FNBP1L, FST, FTO, FZD2, FZD6, GAS2, GATA6, GLA, GLCE, GMPR, GNAI1, GNG11, GPNMB, GPR88, GRAMD1C, GRB7, GTPBP8, HMG20B, HOXB6, HPCAL1, HPSE, HS3ST1, HSPA8, IFI44,
IFNAR2, IFT57, IGF2BP3, IGFBP1, IL24, IL7R, JAK1, JARID2, JPT2, KDM5D, KIAA0753, KIF5C, KLK6, KLK7, KLK8, KMO, KRT1, KRT13, KRT19, KYNU, LAMP5, LCN2, LEF1, LPAR6, LPIN1,
LRP8, LRRC8B, LY6D, LY6E, LYPD1, MAGEA11, MAGEA12, MAGEA3, MAGEA6, MAL, MATN2, MCAM, MCCC2, MDFIC, MEIS2, MFSD12, MSANTD2, MX1, MX2, MYB, MYCN, NAT1, NELL2, NOL3, NPEPL1,
NPTX2, NREP, NVL, P3H2, PALMD, PAPSS1, PCM1, PCNX4, PDE10A, PDE8A, PDZD8, PDZK1IP1, PEG10, PFN2, PGAP1, PHIP, PI3, PIR, PKP2, PLCB1, PLEKHM1, PLK2, PLXNB2, PPP1R3C, PPT2,
PRAME, PRUNE2, PTGER4, RELN, RHCG, RLN1, RPA1, RPS4Y1, RPS6KA5, RSF1, RTN1, S100A7, S100A8, S100A9, SCGB1D2, SCGB2A2, SERPINB3, SERPINB4, SERTAD2, SGMS1, SHOX2, SLC16A4, SLC16A6, SLC35F2, SLC3A1,
SLC75A1, SLC7A11, SLURP1, SMYD3, SPRR2B, SSBP2, ST3GAL6, STAR, SUSD4, SV2C, SVIL, SYBU, SYT1, TACSTD2, TBC1D31, TBC1D8, TBC1D9, TGFBR3, TLK2, TM4SF1, TMPRSS3, TNFSF10, TOMM34, TOPBP1, TOX3,
TPBG, TPPP3, TRIB2, TRPV2, TUBB2A, TYRP1, UCHL1, UCP2, UPK1B, USP6NL, USP9Y, VPS28, VTCN1, WT1, YPEL1, YWHAZ, ZBTB18, ZDHHC6, ZNF395, ZNF706, ZSCAN31
